# CPC014 MCF7 6H-trichostatin a-10.0

Organism: Homo sapiens
Source: Enrichr library LINCS L1000 Chem Pert
Set type: genes differentially expressed after treatment with a drug or compound
Resource: https://clue.io/

Up-regulated or higher (221):
ABCC3, ABR, ACADL, ACO2, ACOX3, ACTN2, ADAMTS2, ADCYAP1, AGPAT1, AHCY, AHCYL2, AKAP17A, AKR1C2, AKR1C3, ALAS1, ALDH1B1, ALDH7A1, ALOX15, AMDHD2, ANGPTL2, ANK2, ANKRA2, APBB2, APIP, APLNR,
APLP1, APOE, AQP4, ARHGAP28, ARHGEF18, ARL4C, ASIP, ATF7IP, ATP6V0A1, ATP6V0A2, ATXN2L, AVP, BAP1, BAX, BCL7C, BEST2, BICC1, BMP15, BNIP3, BRD4, BTF3, BTN2A2, C10orf95, C1QB, C6orf120,
CA12, CA5BP1, CACNA1D, CACNA1F, CAMK2B, CAPN1, CCDC144A, CCKBR, CCL8, CCNA1, CCNA2, CCND2, CCNJL, CD1B, CD3E, CD8B, CDKN2A, CDKN2D, CDO1, CELSR3, CEP68, CEP85, CFH, CGREF1, CHD5,
CHERP, CHIT1, CHRD, CHRDL1, CLASP2, CLU, CNPPD1, COL18A1, COL1A1, COPS7B, COPS8, CPNE6, CREG1, CRH, CRISP1, CSNK1G2, CTBP1, CTNNA1, CTSS, CXCL11, CXCR6, DAPK1, DBH, DCLK1, DDX42,
DDX52, DENND5B, DENR, DGCR8, DHRS12, DICER1, DKK3, DMTN, DNAH3, DNASE1L3, DNMT3L, DPM2, DPT, DR1, DRD1, DSG2, DST, DUSP1, DUSP22, EI24, ELP4, EN2, ENSA, EPHA3, EPOR,
ETV2, F10, F7, FAM90A1, FBXO24, FBXO42, FLII, FOSL2, FRS2, FSHB, GADD45A, GALR3, GHR, GNAI2, GNAI3, GOLGA1, GP9, GRB10, GRK6, GRN, GRTP1, GTF2H3, H2AX, HEG1, HERC6,
HFE, HLA-C, HLA-F-AS1, HMGXB4, HOMER3, HSP90AA1, IKBKB, IKBKE, ITGB4, ITIH3, KAT2B, KAT8, KCNF1, KDM4B, KIF15, KIR3DL1, KRT10, LAMA3, MACROH2A1, MAP3K4, MCOLN1, MELK, MIA2, MLLT11, MPIG6B,
MXI1, NABP2, NAXD, NCR3, NOP14-AS1, NOTCH1, NSG2, NUP188, OGFRL1, OPCML, PAGR1, PEG3, PGM1, PLPBP, PLS1, POGLUT2, POU3F2, PPIG, PPP6R1, PRPF18, PSMD9, PTK2B, PTPN12, PTPRC, RAB3GAP2,
RIPOR1, RMC1, SDHAF3, SLC17A7, SQOR, STK10, TAF7L, TCP10L3, TEDC2, TRANK1, VCAM1, VWA7, WWC2, YBX1, ZC3H7B, ZNF586, ZNF862, ZNF91, ZWINT, ZXDB, ZXDC

Down-regulated or lower (165):
AASDHPPT, ABCC9, ACO2, ACTR2, ACTR5, ADAMTS6, ADCY2, ADD3, ADSL, AFF1, AGK, AIPL1, ALDOC, ALX3, AOX1, AP1M2, APAF1, ARAP2, ARHGAP25, ARHGAP32, ARHGEF12, ARHGEF17, ARID4B, ASB9, ASF1A,
ASGR1, ASMT, ASPN, ATP2A3, ATP2C1, ATP5MG, ATP6V0C, ATP6V0D1, ATP6V0E1, ATP9A, B3GALT1, B3GNT1, BAHCC1, BBIP1, BECN1, BMP4, CACNA1I, CALML3, CALY, CASP1, CBS, CCDC93, CCHCR1, CCN1, CCNT2,
CD3G, CD4, CDC14A, CDC14B, CDH3, CDK5RAP3, CGA, CHD3, CISD1, CLCNKB, CLEC4M, CLIC3, CMKLR1, COA1, CROCC, CTNND1, CTRL, CYFIP2, CYP2A7P1, DAXX, DBP, DKK4, DMAC2L, DNAI2, DNAJC6,
DPH5, DSP, EDA, EIF2AK1, ELAC1, ELAVL1, ELK4, EMILIN2, ENPP1, EPHA3, EPS15, ERAP1, EVA1B, FAM13A, FAM171A1, FBLN2, FBXO11, FBXO42, FDFT1, FERMT2, FGFR2, FHL2, FOXM1, GAL, GGCX,
GNPAT, GNPDA1, GPR137, GPR161, HFE, HIF1AN, HLA-DMA, HLA-DRA, HMG20B, HNRNPDL, HR44, HRH3, HS3ST3A1, HUNK, IFNA2, INF2, JMJD6, JPT2, KBTBD2, KCND3, KRT8P12, LINC01565, LOC100170939, METRN, METTL4,
MNAT1, MOG, NOC2L, NOSIP, NPRL3, NRP1, NUP93, NUS1P3, NUSAP1, OXA1L, P2RY13, P3H2, PCM1, PDE4DIP, POLR1HASP, PRR15L, PTPA, RAC2, RECK, RFX5, RPAP1, SMNDC1, STAT5B, TAF6, TCERG1,
TMCO1, TMPRSS3, TRAPPC6A, TRIO, TSPAN3, TUBB6, USP14, VAV3, ZNF232, ZNF839, ZNF93, ZNHIT1, ZNRF4, ZP2, ZRSR2
